BRD4 HCT116 knockdown GSE73317
Homo sapiens, Enrichr library RNA-Seq Disease Gene and Drug Signatures from GEO

Study: GSE73317
Set type: genes differentially expressed between conditions of a GEO RNA-seq study
Resource: http://www.ncbi.nlm.nih.gov/geo/

Up-regulated or higher (496):
ABCC1, ABCC3, ABHD2, ACADVL, ACTN4, ADD1, AEN, AGO2, AGPAT3, AGRN, AHNAK, AK2, AK3, AKR7A2, AKT1, ALCAM, AMFR, AMOTL2, ANKRD10, ANKRD11, ANKRD13A, ANTXR1, ANXA2, ANXA5, AP1B1,
AP1M1, AP2A1, AP2B1, AP2M1, AP3D1, APEH, APLP2, APPBP2, APRT, ARCN1, AREL1, ARHGAP5, ARHGEF12, ARID1A, ARL6IP1, ASF1B, ATP1A1, ATP5F1B, ATP5PD, ATP6V1A, ATXN10, ATXN7L3B, AXL, B4GALT5, BAG6,
BAIAP2, BCL2L13, BCL9L, BIRC5, BLTP2, BSG, BTBD1, BTBD2, BTF3, CALM3, CAPN1, CAPN2, CBX5, CCDC85B, CCN1, CCND1, CCNG1, CCNI, CD151, CD164, CD59, CDC37, CDC50A, CDCP1, CDK16,
CDK4, CDKN1A, CDS2, CELF1, CELSR1, CFL1, CHMP1A, CHTF8, CIRBP, CKAP5, CLDN4, CLDN7, CLPTM1, CLTC, CLU, CLUH, CMTM4, CNN2, CNOT1, COL12A1, COPA, CORO1C, CPA4, CPNE1, CPNE7,
CPSF1, CRK, CRTAP, CS, CSNK1A1, CSNK1E, CSNK2B, CTNNA1, CTNNAL1, CTTN, CYB5R3, CYCS, CYFIP1, DAP, DCAF7, DCBLD2, DCTN5, DDB1, DDB2, DDOST, DDX17, DDX5, DHFR, DLG5, DLST,
DNAJC5, DNM2, DSG2, DSP, DUS1L, DUSP4, DYNC1H1, EEF1G, EEF2, EFR3A, EGFR, EGR1, EID1, EIF2S1, EIF2S3, EIF3E, EIF3F, EIF3L, EIF4B, EIF4EBP2, ELK3, ENC1, EPHA2, EPPK1, EPS8L2,
ESRP2, ESYT1, ETF1, EXOC7, F11R, F2RL1, FAT1, FBXW5, FDXR, FKBP1A, FLII, FLNA, FLNC, FOSL1, FOXO3, FSCN1, FTH1, FYCO1, G6PD, GANAB, GAS6, GATC, GBF1, GNA11, GNS,
GPAA1, GPC1, GPS1, GPX1, GRSF1, H2AX, H2AZ2, H3-3A, HDLBP, HM13, HMGA2, HP1BP3, HSBP1, HSF1, HUWE1, IGF2R, IMPDH2, INTS1, IPO5, IPO7, IQGAP1, ITGA2, ITGA3, ITGB1, ITGB4,
ITPR3, ITPRIPL2, JCAD, JPT1, JUN, KCTD5, KIF1C, KIFC2, KMT2D, KRT19, KTN1, LAMA5, LAMB3, LAMC1, LAMP1, LASP1, LENG8, LIMA1, LLGL2, LMNA, LMNB2, LPCAT1, LRBA, LRPPRC, LRRC14,
LRRK1, LUC7L3, MACF1, MAEA, MAL2, MAP2K3, MAPK1, MAPKAPK3, MAVS, MBD3, MCFD2, MEGF8, MFSD12, MGAT4B, MIDN, MKI67, MLEC, MLXIP, MOB1A, MRFAP1, MT-ATP6, MT-CO1, MT-CO2, MT-CO3, MT-CYB,
MT-ND1, MT-ND2, MT-ND3, MT-ND4, MT-ND4L, MT-ND5, MT-ND6, MT1E, MT2A, MTATP6P1, MTCH1, MTCL2, MTND2P28, MTOR, MTRNR2L1, MTRNR2L12, MTRNR2L8, MXRA7, MYEOV, MYH10, MYL12A, MYL12B, MYL6, MYO1C, NAP1L1,
NCAPD2, NCOA4, NDUFA10, NDUFAF3, NEK9, NIBAN2, NOLC1, NOP53, NPEPPS, NQO1, NT5E, NTSR1, NUCKS1, NUP210, NXN, OGA, OGDH, ONECUT3, OSMR, OXA1L, P4HB, PABPC1, PCNX3, PDIA3, PEA15,
PEBP1, PERP, PEX6, PFKP, PHC2, PI4KA, PIEZO1, PITPNM1, PITRM1, PKM, PKN1, PLBD2, PLCB3, PLCD3, PLEC, PLS3, PLXNA3, PLXNB2, PMAIP1, POLE, POLG, POLR1A, POLR2L, PPIB, PPP1CA,
PPP1R10, PRDX1, PRDX2, PRKACA, PRKDC, PSMD2, PTP4A2, PTPN11, PTPN14, PTPRF, PXN, PYGL, QARS, RACK1, RANBP1, RANGAP1, RAPGEF1, RBBP4, RBM15B, RBP1, RER1, RETSAT, RGP1, RHOA, RHOB,
RHOBTB3, RHOC, RHOF, RNF213, RPL11, RPL13, RPL18A, RPL22, RPL23, RPL26, RPL27A, RPL30, RPL31, RPL37, RPL4, RPS10, RPS11, RPS15, RPS15A, RPS16, RPS17, RPS19, RPS23, RPS27, RPS3A,
RPS4X, RPS6, RPS7, RSPH3, RUNX1, S100A10, SACK1H, SAE1, SAPCD2, SARS1, SAT1, SBF1, SDC4, SDHA, SEC11A, SEC23B, SEC24C, SEC61A1, SERINC2, SFN, SH3BP4, SH3RF2, SHMT2, SHTN1, SIGMAR1,
SKA2, SLC25A39, SLC2A1, SLC30A9, SLC33A2, SLC35B2, SLC35E2B, SLC38A10, SMG1, SND1, SNX19, SOD2, SPEN, SPINT2, SPTLC2, SQSTM1, SRP9, SRRM2, SRSF5, SSH1, SSR3, ST14, STAT1, STK35, SURF4,
TAF9, TBCD, TCAF1, TES, TGFA, TGOLN2, TINAGL1, TJP1, TK1, TKT, TM9SF2, TMBIM6, TMED10, TMED2, TMEM129, TMEM250, TMOD3, TNFRSF10B, TNFRSF12A, TNPO2, TONSL, TPM4, TRAF7, TRAP1, TRIM25,
TRIM44, TRIO, TRIOBP, TRNP1, TSPAN3, TTC19, TTC3, TTLL12, TUBA1C, TUBB3, TUBB4B, TUFM, TXLNA, TYMS, UBA1, UBA52, UBC, UBE2G2, UBE2N, UBE2V1, UBE3C, UBR4, UHMK1, UQCRC1, URB1,
UROS, USP22, USP9X, VAMP3, VARS1, VDAC1, VMP1, VPS4A, WDR1, WDR45B, WWC1, YAP1, YWHAB, YWHAE, YWHAG, YWHAZ, ZCCHC14, ZFP36L1, ZMIZ2, ZNF276, ZNF655

Down-regulated or lower (498):
AASDHPPT, ABCE1, ABCF2, ABHD10, ABLIM1, ACIN1, ACLY, ACSL3, ACSL5, ACTB, ACTN1, ADAM10, ADAM19, ADGRF1, ADGRG6, AHSA1, AKAP1, ALDH1A3, ALYREF, ANO1, ANP32A, ANP32B, ANP32E, ANXA3, AP3S1,
APP, ARHGAP11A, ARHGAP18, ARHGAP29, ARHGDIA, ARPC5, ARPP19, ASNS, ASPH, ATF4, ATG12, ATP2A2, AZIN1, BAG3, BAZ1B, BCCIP, BCLAF1, BRD4, BUB1B, BUB3, BZW2, C6orf62, CACYBP, CALD1, CALR,
CANX, CAPZA1, CASC3, CAV1, CBX6, CCDC47, CCNA2, CCNC, CCT2, CCT3, CCT4, CCT5, CCT6A, CD2AP, CD44, CDC25B, CDC42EP1, CDCA7L, CDK1, CDV3, CEP55, CHD3, CKS1B, CLDND1, CLOCK,
CSDE1, CSE1L, CSNK2A1, CTBP2, CTCF, CTNNB1, CTNND1, CTPS1, CTR9, CYB5B, CYP24A1, CYP51A1, DAZAP1, DBN1, DCAF6, DCP2, DDIT4, DDX21, DDX39B, DDX3X, DDX46, DHCR24, DHCR7, DHX15, DHX30,
DHX9, DNAJA1, DNAJB1, DNMBP, DUSP6, ECPAS, EEF1A1, EEF1A2, EHMT2, EI24, EIF1, EIF2A, EIF2S2, EIF3C, EIF3D, EIF3J, EIF4A1, EIF4G1, EIF4G2, EIF5, EIF5A, EIF5B, EIF6, EML4, EMP1,
ENO1, EPRS1, EPS8, EREG, ERRFI1, ESRP1, ETV5, EWSR1, EXTL3, EZR, F3, FABP5, FAM120A, FAM3C, FANCI, FAR1, FASN, FBL, FDFT1, FDPS, FGFRL1, FKBP4, FTL, FUBP1, FUS,
FXR1, GAL, GAPDH, GART, GCN1, GDA, GLG1, GNAI1, GNB1, GNL3, GNPDA1, GPI, GPRC5A, GSPT1, GSR, GTF2E2, GTF2I, H2AZ1, HAS3, HDGF, HEXIM1, HK2, HMGB1, HMGB1P5, HMGB2,
HMGCR, HMGCS1, HMGN1, HMGN2, HNRNPA1, HNRNPA2B1, HNRNPA3, HNRNPAB, HNRNPC, HNRNPD, HNRNPDL, HNRNPH1, HNRNPH3, HNRNPK, HNRNPL, HNRNPM, HNRNPR, HNRNPU, HS3ST1, HS6ST2, HSP90AA1, HSP90AB1, HSP90B1, HSPA1B, HSPA5,
HSPA8, HSPA9, HSPB1, HSPD1, HSPE1, HSPH1, IARS1, IDH1, IDI1, IFITM3, IFRD2, ILF2, INSIG1, INTS13, IRS1, ITPRID2, IVNS1ABP, JAG2, KCNN4, KDELR2, KIF5B, KITLG, KMT5A, KPNA2, KPNA3,
KPNB1, KRT18, KRT8, LARS1, LDHA, LDHB, LGALS3BP, LY6E, LYAR, MAD2L1, MALL, MAPRE1, MARS1, MATR3, MBNL1, MBNL2, MCM7, MCMBP, MDK, MED24, MET, MGST1, MIF, MKX, MMADHC,
MORF4L2, MPP7, MRPL3, MRPL42, MRPS27, MSMO1, MSN, MTA2, MTAP, MTDH, MTHFD2, MTREX, MYBBP1A, MYBL2, MYC, MYO1B, MYOF, NAA50, NACA, NAP1L4, NARS1, NASP, NBN, NCAPD3, NCS1,
NDC1, NDRG1, NDUFB10, NDUFS5, NECTIN3, NEK7, NFE2L1, NOB1, NOC2L, NOC3L, NOL11, NOP56, NPM1, NPM3, NPTN, NR2F1, NR2F2, NUCLEOLIN, NUDT4, OAZ1, ODC1, OSBPL8, PAPOLA, PCBP2, PCSK9,
PDE4B, PDLIM5, PDP1, PDS5A, PELP1, PFAS, PFN1, PFN2, PHB1, PHGDH, PHLDA1, PHLDB2, PLK1, POLR1G, POLR2A, POLR3G, PPP1CC, PPP3CA, PRELID1, PRKACB, PRMT1, PRMT5, PRPF40A, PRPS1, PRRC2A,
PSAT1, PSIP1, PSMB6, PSMC1, PSMD1, PSMD11, PSMD14, PTBP1, PTGES3, PTMA, PTP4A1, PTPA, PTPRS, PUF60, PUM2, RAB6A, RABGGTB, RAC3, RAD21, RAD23B, RASSF3, RBM12, RBM3, RBMX, RCC2,
RDH11, RNF141, RPF1, RPL10, RPL10A, RPL15, RPL19, RPL22L1, RPL41, RPL6, RPL7, RPL7L1, RPL8, RPL9, RPLP0, RPS12, RPS2, RPS20, RPS26, RPS3, RPS6KB1, RPS9, RPSA, RRN3, S100A6,
SACS, SCAF11, SCARB1, SCD, SERP1, SET, SF3B3, SFPQ, SHC1, SINHCAF, SLC1A5, SLC25A3, SLC38A1, SLC38A2, SLC38A5, SLC3A2, SLC7A1, SLC7A11, SLC7A5, SLTM, SMARCE1, SMC1A, SMCHD1, SMURF2, SNRPB,
SNRPD1, SOD1, SORD, SOX9, SPRY4, SQLE, SREBF1, SREBF2, SRRT, SRSF1, SRSF10, SRSF2, SRSF3, SRSF6, SRSF7, SSR1, SSRP1, STAG2, STARD4, STC2, STIP1, STMN1, STMN3, STRAP, SUPT16H,
SYNCRIP, SYPL1, SYTL3, SZRD1, TAF15, TAGLN2, TARDBP, TBL1XR1, TCF3, TCF7L2, TCOF1, TCP1, TEAD1, TFDP1, TFRC, TGFBR1, THRAP3, THUMPD1, TIMP2, TMED7, TMEM109, TMEM123, TMEM14C, TMPO, TMSB10,
TMSB4X, TNPO1, TNS4, TOP1, TOP2B, TPI1, TPM3, TRA2B, TRIB3, TRIM28, TRIP13, TRMT112, TSC22D1, TSLIG3A, TUBA1B, TUBB, TWF1, U2AF2, UBA2, UBAP2L, UBASH3B, UBB, UBE2D3, UBE3A, UBQLN1,
UNC13A, USP7, VCAN, VDAC3, VPS36, WAC, WBP11, WBP2, WDR3, WDR43, WDR75, WNT16, WSB2, XPO1, XPO4, XPOT, XRCC5, YARS1, YBX1, YES1, YWHAQ, ZDHHC6, ZNF146
